NN-Dimethylformamide-1400 mg/kg in Saline-Rat-Spleen-3d
Rattus norvegicus, Enrichr library DrugMatrix

Set type: genes differentially expressed in rat or human cells and tissues after a compound
Resource: https://ntp.niehs.nih.gov/drugmatrix/

Up-regulated or higher (302):
Nlgn2 Vamp4 Gdi2 Yipf5 RT1-Da Dapk1 Lrp1 LOC498277 G0s2 Marchf9 Hnrnpm Ctss B3gnt7 Vcam1 Lcp1 Nrbp1 Itgb2 Leng9 Mrpl32 Spic Vamp2 Mbd3 Rad23b Pola2 Pcsk7
Pgk1 Tnf Hnrnpa1 Erp29 Impact Asgr2 Prpsap2 Polr2i Chrna1 Kti12 Vps51 Tagln Atp1a3 Baat Mpc1 Npm1 Anapc2 C1qbp Kcna2 Hmox1 Map3k12 Pgam1 Cyp1a1 Nipsnap1 Scn4a
Ybx1 Ctla2a Map2k5 Cstb Ppp1ca LOC100910973 Jchain Glod5 Ssr2 Inpp5b Il2rb Efnb3 Pip5k1c Bud23 Gpx3 Tuba1b Tp53 Myo9a Tln2 C9h2orf69 Dstn Bcap31 Tram1 Atp5mc1 Selenop
Ran Ceacam9 Bsg Jkamp Ccni Hsbp1 Arf4 Manf Psmd11 Smco4 Plac8 Tmed10 Ptafr Pcna Tmem248 Srm Ccl5 Hfe Asic3 Tnfsf12 Rpl39 Katnbl1 S100b Pld2 Cyp1b1
Lrba Dctpp1 Klhl22 Papss1 Sdf2l1 Hrg Prdx1 Abtb2 P4hb Hprt1 Hspa5 Rrp7a Rheb Sstr2 Faap24 Asxl1 Vipr1 Srgn Acp5 Tpm2 Dpf1 Cndp1 Olr1 Capn9 Kdelr2
Atp1b3 Ly86 Ptprc Abhd8 Gatad2b Abi1 Nptxr Txn1 Drosha Atp6v1f Id3 Ppp4r3a Cd36 Dynll1 Ctsz Usp2 Gldc Jun Popdc2 Numb Idh3g Fkbp11 Gpha2 Acta2 Pnrc2
Ldha Arpc1b Pdcd6ip Dock8 Slc66a3 Sars1 Gzma Gsta2 Zfp787 Mmp2 Ccng1 Haao Pkd2 Foxa3 Banf1 Mgat3 Exoc3l4 Serpinb9 Polr2g Adora3 Rpl13a Copb2 Psmb10 Tpsb2 Pycard
Rhoc Inhbe Septin1 Nfkb1 Fkbp1a Casp1 Hmgn3 Dbndd2 Nedd4 Tmem176a Crmp1 Cd48 Cycs Ipo7 Psma6 Tmem97 Lage3 Mag Cd63 Ptpn7 Acta1 Dusp7 Spon2 Vps29 Ddx24
Anapc5 C1qb Rai14 Stx1b Dusp2 Creld2 Psma2 Cdc42 Zranb3 Muc17 Foxn3 Sh2b1 Cavin1 Farsb Pilrb2l2 Cxcl10 Nedd8 RT1-DMa Lyz2 Rpl10 Slc66a2 Cept1 Psmb9 Mif Tmbim6
Nme2 Hpn Alpk3 Eif2s2 Bltp1 Shmt2 Hrk Capn15 Ggh Pabir1 Fcgr3a Tpm4 Ppa1 Or7a38e Rps19 Atp5f1d Slc4a1 Cox5a Isca2 Srrm2 Orm1 Spcs3 Mdh2 Slc25a3 Atp5pb
Slk Slc7a7 Sdhd Pklr Slc28a1 S100a9 Anxa1 Emc6 Tmed9 Eef1g Atp5po Tmed2 Ccl6 Mtus1 Rps5 Slc6a18 Ibsp Ythdf3 Irf7 Akap4 Clcn1 Apoa1 Rpl6 Psma1 Pcmtd2
P2rx2 Hal Serpini2 Aif1 Mrps5 Septin5 Trnt1 Lyar Apobec1 Akr1b1 Cops9 Ripk3 Glmp Sec11c Ghdc Hmga2 Setd1a Pdia4 Ldhal1 C1qc Chst10 Serpina3n Rab5if Adra1b Ppm1f
Serp1 Folr1

Down-regulated or lower (298):
Rbm8a, Pecr, Cela1, Zeb1, Rpl32, Zfp36l1, Bnip3l, Npy, Hspa8, Akr1a1, Hectd1, Serbp1, Trim27, Ddx54, Cfl1, LOC120102456, Otud4, Txnip, Rab29, Cln6, Ca2, Tmpo, Urah, Memo1, Kcnn4,
Clns1a, Cpb1, Mier1, Pla2g1b, C1qa, Cib1, Dek, Rps8, Tubb5, Mta2, Rpp14, Cdr2, Ubl3, Calm3, Vegfa, Zfp644, Ypel4, Psme1, Sike1, Carhsp1, Hnrnpk, Kel, Gmfg, Tmcc2, Flna,
Cnot8, Rpsa, Atp5f1a, Dhrs11, Sertad2, Ankrd10, Tmem50a, Dennd4b, Fn3k, Nsmaf, Hk1, Cxcl12, Prdx2, Msl2, Arl5c, Rcor1, Emb, Rrm1, Cpa1, Usp32, S100a16, Rsad2, Mknk1, Wbp2, Zfand6,
Gata1, Lyl1, Guk1, Osbpl9, Rere, Lsp1, Alas2, Dync1i2, Gstp1, Xpo7, Mkrn1, Tyrobp, Myh9, Tubb4b, Marcks, Csde1, Il16, Cnp, RGD1564906, Qki, Atp5mc3, Ppp1r9b, Cnot10, Nek9, Uba2,
Larp4b, Minpp1, Ttyh3, Ip6k1, Cblb, Atosb, Rnf10, Ybx3, Nup93, Atg101, Gypc, Urod, B3GNT1, Sumo3, Fth1, Gpnmb, Cdh1, Glul, Isca1, Ube2b, Gpsm3, Arl6ip5, Mki67, Cd74, Maf,
ELA2, Clk3, Casp2, Ctsf, Rnf19a, Nxt1, Nfe2, Son, Cenpt, Swi5, RGD1561181, Mpp1, Tprg1l, Bcas2, Pts, Sf3b2, Mybl2, Abi3bp, Anp32e, Nap1l1, Psma5, Pacc1, Pik3cd, Rassf5, Pan3,
Coa5, Dennd5a, Mgp, Ubxn6, Pck2, Psme4, Ctbp1, Ptp4a3, Ndufa5, Acyp1, Ifrd2, Srsf5, Cxxc5, Ankrd13c, Nup210, Hipk1, Stmn1, Gnb1, Tsc22d4, Prc1, Serf2, Diaph1, Bpgm, Amfr, Fcna,
Zfx, Rps10, Sert1, Mrfap1, Abcb10, Kmt5a, Use1, Tagln2, Rps11, Btg2, Cd37, Pgap6, Usp7, Nsun2, Psmc2, Slc7a12, Dnase1l3, Smox, Prph, Eef2, Dnpep, Hmbs, Selenow, Rps6, Sycn,
Tmem14c, Apoe, Wdr13, Rhog, Gp2, Ucp2, Gadd45a, Gle1, Eln, Btf3, Arap1, Rpl10a, Lig1, Fos, Prg2, Tns1, Alad, Itpa, Tln1, Cyb561a3, Tspan3, Rbbp6, Rps15, Eef1b2, Akap17a,
Uhrf2, Mmp14, Lypla2, Ythdf1, Cdkn2c, Rbm39, Pip4k2a, Nop53, Fbln5, Secisbp2l, Ptpn6, Tmem256, Hbs1l, Macroh2a1, Tfrc, Fbxo7, Mfge8, Notch2, Rpl12, Vdac2, Clps, Ctrl, Smap2, Tcp1, Ap2m1,
Fech, Wipf1, Alox15, Vim, Arhgdib, Haus4, Cul3, Khk, Ddx6, Klf6, Fmnl3, Maf1, Gpcpd1, Rec114, Amy2-ps2, Furin, Snx5, RT1-DMb, Arhgef3, Abtb1, Rbm10, Triobp, Arhgef18, Lamp1, Stk10,
Irf2bpl, Eif5, Gars1, Ltbp4, Plcg1, Vdac3, Cnppd1, Nedd4l, Nudt16l1, Rack1, Cpeb4, Wdr1, Rfc1, Cavin3, Sparc, Tmod1, Cd3d, Gda, Fcmr, LOC366772, Dnajc9, Atp2b1, Trak2
